NID2
Homo sapiens, Harmonizome dataset CM4AI KOLF21J CRISPRi Gene Perturbation Atlas

nidogen 2 (osteonidogen). This gene encodes a member of the nidogen family of basement membrane proteins. This protein is a cell-adhesion protein that binds collagens I and IV and laminin and may be involved in maintaining the structure of the basement membrane.[provided by RefSeq, Jun 2010] (NCBI Entrez Gene Database, 22795)

Set type: gene perturbation
Association: gene-gene perturbation associations by differential expression of gene A following perturbation of gene B
Measurement: gene expression by RNA-seq

Increased expression (282):
SH2D7, GPR61, GPR68, CCL25, NXPH3, APOBEC3H, GC, WNT16, ERVFRD-1, HAPLN2, C10orf90, SOX18, ELAVL4, SLC7A9, ARMC12, APOC2, SPAM1, OLFM4, LAMB3, TMEM225B, TAS2R5, CST11, CPNE8-AS1, EPCIP, ACRBP,
PTGDR, PRSS36, NOD2, ERN2, RNF17, SLC35G6, FOLR1, NYAP2, OR51G2, CYP2E1, DUXB, GLUD2, TREM2, PRSS41, IGFL3, NAPSA, PCDHB6, RRAD, SIRPB2, TTLL8, FABP12, F9, SMC1B, SPDYE11, S100A1,
NAA11, BFSP2, PRDM13, GALR2, LDHC, CRX, TSSK2, OR2J3, SIGLEC7, ASB10, SFTPB, ATP1B4, C19orf67, GCKR, CXCL1, GADL1, CACNG1, TMEM217, SCAI, TMPRSS11A, LY6S, TCERG1L, OR2T8, OTOR, ZMYM5,
TMPRSS3, C10orf53, MYL10, TSPAN8, LRRN4CL, DYNAP, ST6GALNAC1, DEFB108B, SEPTIN14, H3C13, RHEX, CIBAR2, UBE2L5, CCDC198, BLTP2, NSG2, GUCY1A1, VSIR, STYXL2, LTF, DLK1, IL16, GGT6, PRB4, HDC,
MYOC, HHEX, CD300E, HBA2, P2RY6, P2RY2, NTRK2, PCDHB11, C1orf87, ZBTB16, TAS1R1, FGFBP1, VCX3B, CCR3, PIWIL1, KCNT1, RNF113B, NHLRC4, IL5, IL4, TSSK4, OR10G3, ITPKA, PATE2, ALDH3B1,
NPAS4, PAGE4, CPA5, SMYD1, AMER3, TRPM8, EMP1, FOXP3, C22orf42, ENTPD3, GABRG1, CAGE1, AGBL4, FCAR, TLR10, CLCNKA, PSORS1C1, MTPAP, HSPB9, RFPL1, NIM1K, SPRN, LRRC46, FNDC1, CMTM5,
KRT3, SHOX2, CALML6, GRIN1, DGCR6, POU3F3, CARD9, PRRX1, PKHD1L1, CRYBB3, EFCAB3, DNAH12, CPO, PGM5, FGR, EBI3, BTBD16, LEP, GFRAL, GPR62, HSD11B1, CTRB1, CSF1R, LY6G6D, GBX1,
PLA2G5, ZNF831, PNLDC1, BTG4, FOXS1, SLC22A7, FXYD3, C2CD4A, KLK11, POPDC2, GGN, SLC22A24, IRX1, TEKT2, GPR17, IL37, SHISA8, ANKRD30B, CHRNA2, AREG, TMEM52B, VSTM1, SAMD7, WFDC11, FSCN3,
CORO1B, LRRTM4, RASGRF1, ADGRD1, SCN4B, LRRC66, GMPPB, MOXD1, CCDC32, NOL10, PDE6B, C1D, PCNX1, CDCA8, S100G, RTEL1, AFG2A, DNM1L, CPSF7, LHFPL4, WNT2B, WNT9A, TAFA3, OPA1, MTMR4,
NLN, PNMA8B, JTB, PPA1, VPS41, TMEM120B, MTCL2, GPX3, ALG9, ARHGEF4, GRN, GPRC5B, ATG4C, MICU2, GABRD, INSL3, RASSF2, ACTR6, HAUS1, SUPT3H, BUD31, MPC2, NPIPB6, DNAJB11, UBB,
SKP2, ALDH6A1, RABGGTA, VPS18, HERC1, CDK10, BLOC1S2, OTOG, ATPAF2, HCN1, TFIP11, MYH10, WSCD1, CARM1, USP13, PSMD7, CMAS, PTPN12, DDX28, EMP2, PTTG1, KIF24, ZGRF1, SAR1A, ATXN7,
RBM33, ATAD3A, FLRT1, INPP5J, MED26, ZNF570, PRAG1

Decreased expression (133):
- PRR19 (proline rich 19)
- URI1 (URI1 prefoldin like chaperone)
- SLC24A5 (solute carrier family 24 member 5)
- MOB3C (MOB kinase activator 3C)
- ATAD3C (ATPase family AAA domain containing 3C)
- ASMT (acetylserotonin O-methyltransferase)
- KLB (klotho beta)
- STARD5 (StAR related lipid transfer domain containing 5)
- CDC37L1 (cell division cycle 37 like 1, HSP90 cochaperone)
- PRMT3 (protein arginine methyltransferase 3)
- ZFX (zinc finger protein X-linked)
- STRIT1 (small transmembrane regulator of ion transport 1)
- MEOX2 (mesenchyme homeobox 2)
- AIFM3 (AIF family member 3)
- CDC20 (cell division cycle 20)
- IDO2 (indoleamine 2,3-dioxygenase 2)
- AIFM1 (apoptosis inducing factor mitochondria associated 1)
- TSKS (testis specific serine kinase substrate)
- ZNF575 (zinc finger protein 575)
- METTL18 (methyltransferase 18, RPL3 N3(tau)-histidine)
- ZNF569 (zinc finger protein 569)
- FGF9 (fibroblast growth factor 9)
- SPESP1 (sperm equatorial segment protein 1)
- ADAMTS15 (ADAM metallopeptidase with thrombospondin type 1 motif 15)
- MFAP4 (microfibril associated protein 4)
- HCRTR2 (hypocretin receptor 2)
- RSPH6A (radial spoke head 6 homolog A)
- ADAMTS9 (ADAM metallopeptidase with thrombospondin type 1 motif 9)
- PDE6A (phosphodiesterase 6A)
- ZNF285 (zinc finger protein 285)
- SLC22A16 (solute carrier family 22 member 16)
- USH1G (USH1 protein network component sans)
- GYS2 (glycogen synthase 2)
- VLDLR (very low density lipoprotein receptor)
- SLC35D3 (solute carrier family 35 member D3)
- BRD10 (bromodomain containing 10)
- ACTR3C (actin related protein 3C)
- ADIRF (adipogenesis regulatory factor)
- SLC6A13 (solute carrier family 6 member 13)
- PPP1R14C (protein phosphatase 1 regulatory inhibitor subunit 14C)
- RNF128 (ring finger protein 128)
- PRDM7 (PR/SET domain 7)
- TEX11 (testis expressed 11)
- PTPN20 (protein tyrosine phosphatase non-receptor type 20)
- LRRC3 (leucine rich repeat containing 3)
- TEKT5 (tektin 5)
- MND1 (meiotic nuclear divisions 1)
- CATSPERZ (catsper channel auxiliary subunit zeta)
- SPDYE12 (speedy/RINGO cell cycle regulator family member E12)
- CRIPTO (cripto, EGF-CFC family member)
- SLC52A1 (solute carrier family 52 member 1)
- HAL (histidine ammonia-lyase)
- HSPA13 (heat shock protein family A (Hsp70) member 13)
- USP22 (ubiquitin specific peptidase 22)
- PDGFRB (platelet derived growth factor receptor beta)
- KRT17 (keratin 17)
- CCDC92 (coiled-coil domain containing 92)
- GTSF1 (gametocyte specific factor 1)
- TRAPPC6A (trafficking protein particle complex subunit 6A)
- ABHD11 (abhydrolase domain containing 11)
- NCLN (nicalin)
- CSRNP1 (cysteine and serine rich nuclear protein 1)
- KLHDC7A (kelch domain containing 7A)
- TEAD4 (TEA domain transcription factor 4)
- FAM43B (family with sequence similarity 43 member B)
- SYNPO2 (synaptopodin 2)
- ACTN4 (actinin alpha 4)
- STXBP4 (syntaxin binding protein 4)
- RYK (receptor like tyrosine kinase)
- COL4A5 (collagen type IV alpha 5 chain)
- LANCL1 (LanC like glutathione S-transferase 1)
- TRIQK (triple QxxK/R motif containing)
- PROKR2 (prokineticin receptor 2)
- PARP1 (poly(ADP-ribose) polymerase 1)
- ISM1 (isthmin 1)
- DTWD2 (DTW motif tRNA-uridine aminocarboxypropyltransferase 2)
- CPSF4 (cleavage and polyadenylation specific factor 4)
- TTYH1 (tweety family member 1)
- FAM185A (family with sequence similarity 185 member A)
- RAVER1 (ribonucleoprotein, PTB binding 1)
- E2F7 (E2F transcription factor 7)
- SYT4 (synaptotagmin 4)
- HPF1 (histone PARylation factor 1)
- ZNF250 (zinc finger protein 250)
- CCM2L (CCM2 like scaffold protein)
- SFMBT2 (Scm like with four mbt domains 2)
- MCM2 (minichromosome maintenance complex component 2)
- MMP26 (matrix metallopeptidase 26)
- KCNJ3 (potassium inwardly rectifying channel subfamily J member 3)
- MOSPD2 (motile sperm domain containing 2)
- UBFD1 (ubiquitin family domain containing 1)
- DCK (deoxycytidine kinase)
- KIF14 (kinesin family member 14)
- TRUB1 (TruB pseudouridine synthase family member 1)
- PNPLA7 (patatin like domain 7, lysophospholipase)
- RARB (retinoic acid receptor beta)
- PLPP7 (phospholipid phosphatase 7 (inactive))
- ARHGAP39 (Rho GTPase activating protein 39)
- ZNF358 (zinc finger protein 358)
- ZNF395 (zinc finger protein 395)
- COA7 (cytochrome c oxidase assembly factor 7)
- PRRC1 (proline rich coiled-coil 1)
- FOXJ3 (forkhead box J3)
- RPL27A (ribosomal protein L27a)
- CYP27C1 (cytochrome P450 family 27 subfamily C member 1)
- GP1BA (glycoprotein Ib platelet subunit alpha)
- PAK3 (p21 (RAC1) activated kinase 3)
- P3H2 (prolyl 3-hydroxylase 2)
- CLP1 (cleavage factor polyribonucleotide kinase subunit 1)
- NCAPH2 (non-SMC condensin II complex subunit H2)
- EDNRA (endothelin receptor type A)
- DPP4 (dipeptidyl peptidase 4)
- GPAA1 (glycosylphosphatidylinositol anchor attachment 1)
- KDELR1 (KDEL endoplasmic reticulum protein retention receptor 1)
- PABIR2 (PABIR family member 2)
- MRPL34 (mitochondrial ribosomal protein L34)
- RTN4RL2 (reticulon 4 receptor like 2)
- SNX13 (sorting nexin 13)
- UXT (ubiquitously expressed prefoldin like chaperone)
- NCSTN (nicastrin)
- FLNB (filamin B)
- ETFDH (electron transfer flavoprotein dehydrogenase)
- ZNF653 (zinc finger protein 653)
- FMO5 (flavin containing dimethylaniline monoxygenase 5)
- PCSK1N (proprotein convertase subtilisin/kexin type 1 inhibitor)
- MVK (mevalonate kinase)
- CDK16 (cyclin dependent kinase 16)
- RAB27A (RAB27A, member RAS oncogene family)
- RNF149 (ring finger protein 149)
- POLR2E (RNA polymerase II, I and III subunit E)
- RALYL (RALY RNA binding protein like)
- ANXA5 (annexin A5)
- TEN1 (TEN1 subunit of CST complex)
